Organism: Homo sapiens
Source: Harmonizome dataset NIBR DRUG-seq U2OS MoA Box Gene Expression Profiles
Set type: drug perturbation
Association: gene-drug perturbation associations by differential expression of gene following drug perturbation
Measurement: gene expression by RNA-seq

Increased expression (24):
- MYL6 (myosin light chain 6)
- SERTAD1 (SERTA domain containing 1)
- THOC6 (THO complex subunit 6)
- GLT8D2 (glycosyltransferase 8 domain containing 2)
- RBPJL (recombination signal binding protein for immunoglobulin kappa J region like)
- RBP1 (retinol binding protein 1)
- GPRIN3 (GPRIN family member 3)
- TNNI3 (troponin I3, cardiac type)
- PGRMC2 (progesterone receptor membrane component 2)
- KLRC3 (killer cell lectin like receptor C3)
- SAFB (scaffold attachment factor B)
- DMKN (dermokine)
- PARD6A (par-6 family cell polarity regulator alpha)
- SDC3 (syndecan 3)
- NAT16 (N-acetyltransferase 16 (putative))
- SAA2 (serum amyloid A2)
- TMBIM4 (transmembrane BAX inhibitor motif containing 4)
- LCN2 (lipocalin 2)
- RPL35A (ribosomal protein L35a)
- CREB3L4 (cAMP responsive element binding protein 3 like 4)
- TMEM40 (transmembrane protein 40)
- QSOX1 (quiescin sulfhydryl oxidase 1)
- TMEM255A (transmembrane protein 255A)
- BOP1 (BOP1 ribosomal biogenesis factor)

Decreased expression (1657):
ACYP2, IMMP1L, RHBDD2, HERC2, SLC39A9, MAPRE1, NASP, WFS1, RTF1, COPS3, REEP5, ADA, THAP4, CCNG1, RNASE3, TMEM14A, SUPT6H, CHURC1-FNTB, TRIAP1, SRP72, LRPAP1, TACO1, CD99, HMBS, DHRS2,
MIIP, EPHB3, PDIA3, DGCR8, SFXN5, MVK, PRADC1, KPNA6, ALDH18A1, PGM1, DNAJC11, GNPTAB, PGAM4, ZNF511, TOR3A, COX7B, UQCRHL, VASP, HSPA9, ATAD3B, UPF1, RBBP6, ENTPD6, TMEM184B, SNRPA1,
HSD17B4, ARFGAP3, NUP188, SDCBP, CRMP1, ANLN, CERK, ZNF526, TOR2A, GFER, PINX1, APPBP2, FGF1, TGFB1, LAMTOR2, SUPT4H1, NEURL1B, MIOS, ZFP41, UTP20, EIF3M, LRRC57, EMC3, SUPT7L, TBC1D14,
TYRO3, SS18, USP14, IFI27L1, ODF2, COG4, PLEKHA8, TOX4, LSG1, TAFA5, IMMT, COL12A1, CHST14, RAB10, ITGA5, POFUT2, SH3GLB1, SFTPA2, SEC14L2, MEX3D, HIF1AN, SRF, PDE4A, PNPLA2, APLP1,
OGFOD3, PLEK2, PDS5A, NOP58, SSC4D, SMG1, BNIP3L, DNAJA2, XPC, QRICH1, NAB2, GTF3C1, CABIN1, FAM107B, LMBR1, TRIP13, ST3GAL2, SHB, CBX8, PLEKHG4, TEF, HDDC3, GFOD2, PAPSS1, UBE2E3,
EIPR1, CLPB, APMAP, CACFD1, NFKB1, NDUFB1, TRIM32, CINP, WDR82, CTSZ, IPO13, UBE2L3, WDR90, NUP93, SEPTIN2, KIF3B, FCGRT, CARS2, STAT2, RNF121, LOXL2, PRDX1, DAGLB, NME1-NME2, ITFG2,
SMURF1, RAB35, SEC14L3, MED24, HMGN4, PIGH, GOLT1A, SF3B2, DDOST, SFXN2, ILF2, MRPL30, PLCB3, METTL3, CCNK, IL10RB, EWSR1, ARHGAP35, SVIP, YME1L1, UBE2A, ZNF609, CHAC1, TMEM141, USP11,
CTR9, CHURC1, PCCB, CMBL, PAFAH1B2, AGPS, AFAP1L1, PEX2, KCTD2, LRPPRC, LONP1, CAMK2N2, ZNF205, PAIP2, P3H3, RAB5C, ADAM10, DYNC1LI2, DEDD, PDZD11, SND1, TP53INP2, BANP, CKAP5, PWWP3A,
ZNF688, ZC3H7B, GXYLT2, FAM114A1, HSPA5, LRRN1, ATAD5, ACTL6A, MARK4, GM2A, PROC, PIGW, DCTN5, RAB11FIP5, ETV4, UBE3A, COQ8A, NOTCH1, APOBEC3B, PCED1A, PLOD3, HSPA1A, SMYD5, NUDT21, BRD8,
AURKAIP1, DHRS11, PCYT2, NDUFA8, POGZ, TTC7A, DBI, FGFR1, PYCR2, DCAF8, RNF4, CDV3, DYRK4, MARK3, POMT1, HSPG2, SLC25A38, CHD8, TAF15, RNASEK, SPPL3, BCAP29, PEX19, SIL1, POP7,
THYN1, TP53I11, RXRA, DUS1L, DHX15, FTH1, KAT7, PAX5, EIF4B, PIDD1, SKA3, EMC7, DPAGT1, EPB41L3, SETD6, IER2, HMOX2, ZFYVE27, CYTH1, GLG1, SLC6A4, FAR1, TM2D3, DAG1, WSB2,
DGAT1, CDK2AP2, C1orf50, EZHIP, C3orf18, ARPC1B, JAGN1, HNRNPU, INTS10, TTLL4, SAMD4A, RAP1GAP2, TMEM50A, TLNRD1, PTAR1, SNX12, PCNP, IKBKE, RAB6A, APLP2, MTFR1L, MIS18A, SUGP1, CD2BP2, SSBP1,
CHTF18, PSPC1, PPIC, RPRD1B, SYT12, SERPINE1, GATAD2B, DRC10, TBC1D22B, CHST12, DHX57, RNF181, ASF1B, CSE1L, TEX261, NAPSA, STYX, ECH1, ALG8, CDCA3, BCL3, KDM4B, NBAS, VEZF1, FAM3A,
GNAS, TERF2, MCUR1, MTHFD1, GKN1, CHORDC1, ALG1, LINS1, OIP5, CLU, TALDO1, EARS2, SNAP29, RPS11, KDM1A, HMGN3, RABGAP1, PINK1, GOT2, MAGEA11, ELOVL5, AHCYL1, ZMAT2, ZNF410, SLC39A10,
MAFK, KIRREL1, CERCAM, IMMP2L, CANX, DNMBP, CCDC25, GDF15, VPS39, CLCC1, HELZ, SNTA1, SON, C1QTNF6, SEMA7A, UCKL1, RPL19, NECTIN4, SLC9D1, SNAPC5, PPP3CA, ELOF1, ALDH4A1, ASB8, PIAS1,
CTCF, RTCB, KHNYN, PBK, PTPN9, GALNT10, TFDP2, EHD3, TMUB1, SACK1D, TMED9, MCRS1, CDKN2D, IFT27, CAPN2, ZFYVE26, ZSWIM8, PARVA, STAMBP, CD40, NOMO2, CAMSAP1, PTCD1, PLRG1, CCNB1IP1,
IFNGR2, RPL7A, CCDC167, RILPL2, GATB, KIF4A, MBD6, PRNP, SORBS3, CERS4, ADD1, RBFOX2, MLLT10, PDXDC1, ZFP64, CRTC2, NIPSNAP2, TMEM79, SCHIP1, PDCL3, ZDHHC6, MTG2, COLGALT1, ERAL1, DHX33,
FBN2, ZC3H15, DNAJC5, SUCLG1, PPM1D, PPM1M, IL31RA, MAGED1, FAM177A1, DTD1, RPL4, BFAR, POLR2K, PIEZO1, HNRNPA2B1, ATG12, RAMACL, GNPAT, CSNK1G2, MFHAS1, BIRC2, MCL1, NDUFAF6, MAP1B, MAP2K1,
CTU2, TMEM258, PLPBP, ACSF3, GLI4, STRIP1, NQO2, RPL36A-HNRNPH2, PCNX4, CRKL, ZNF598, SDK1, TP53BP1, NIPSNAP3A, PLK3, ZNF791, PACS2, RPS4X, BNIP3, SRP9, PIAS4, CLPX, DHRS4L2, TLE5, TENT4A,
MYH10, COA1, SPA17, FKBP1C, TUBB2A, SRPX2, TIPIN, CHCHD7, NFATC3, GLIPR2, MCC, MACROD1, ABLIM1, TMEM254, SNRPN, CNIH4, SSH2, KDELR3, GLO1, ANXA2, C9orf85, GRHPR, PRRT3, ZRANB1, EEPD1,
JMJD4, RPL30, SNX7, LY6K, BRD1, TBCCD1, NCK2, HNRNPA1, AP2A2, ATP6AP1, TYK2, LIN7C, CANT1, ANKRD9, IREB2, SH3PXD2B, LAMTOR4, PRPF4, PLOD1, C11orf71, SAMD4B, IGHMBP2, VKORC1, ABHD14A-ACY1, MRPS6,
C8orf58, KLHL17, PSORS1C1, CDC42EP4, ANO10, CHKA, RMDN3, LSM12, DGAT2, MRPL43, VAPA, UBE2S, RAB6B, GADD45A, MAPK6, HNRNPM, GMCL1, ZNF821, PMPCA, LDLR, BRF1, TNK2, POFUT1, TM2D2, MPDU1,
APEX1, MTFP1, IRS1, MBOAT7, ORMDL1, SBNO2, CC2D1A, FAM89B, ZBTB42, UBA2, FBXO44, OPTN, SLC44A1, NCAPH, INTS4, ARPC3, RNPS1, SEC61B, UPF3A, RPF1, MYRF, NUBP2, ILF3, NOL7, TBL2,
NPR2, P4HA2, ERP29, AKAP8, ACIN1, NIF3L1, XTBD1, CNNM4, ZSCAN21, NDE1, HECTD4, TSPAN6, TSR3, SEC11C, STRA6, NDN, CGGBP1, DECR2, VIRMA, DLK2, CLN6, SLC25A39, SLC38A2, PHF10, WAC,
SMPD1, GLOD4, TWIST2, KMT2E, RIOX1, PDHB, ACTG1, HOXC9, RPS28, C1orf53, KCNAB2, COX10, PGPEP1, CASP6, ATAD3A, DHODH, CYB5R1, BCKDHA, NDUFV1, JRK, URB2, AUNIP, NCKAP1, EXT2, SF3A3,
FAM168A, RNASE1, LRRC37B, NDUFAB1, C1GALT1, COX11, TJP1, SMIM26, DKK3, LPP, HRCT1, NES, FTL, SRSF10, CDC50A, MRPL16, PCID2, SCD, ZW10, RPL39L, LZIC, WHR1, UXT, LCMT2, FAF2,
CASTOR1, OTULIN, RPL21, TTLL10, XPO5, SMAGP, SNX1, ST20-MTHFS, SP100, CARD16, DNAJC9, XAGE5, ADORA2A, TTC31, PRPF6, RAB4A, MLXIPL, EXT1, NPDC1, MDFI, PRELID3A, ABHD11, ZNF524, SDR42E1, CEP85,
SHQ1, CYB5D2, CTSB, HIBADH, ISCA2, RPTOR, IRGQ, RELA, AKIRIN1, SUPT5H, SSBP3, NUPR1, PNMA1, RFT1, FPGS, LDHD, MAP3K20, GNB1, FSTL1, DENND1A, APTX, WBP1, SMTN, TEAD2, PTMS,
RBFA, NCOA5, ATP5PD, CXADR, BABAM1, SYMPK, RPLP0, DHTKD1, CTF1, NTPCR, ITGAV, TICAM1, BRD3, RHOQ, NAXD, TIMM29, TXNRD1, FBXL15, DLL3, TRABD2B, GAS2L3, KIRREL3, GFM2, ZBTB25, CAND1,
LRRC45, MSH6, SNX9, SOX17, EXOSC1, MED12, PIP5K1C, CDR2, SCLT1, STK25, RAB26, BTN3A2, MSRB1, SOD2, UROS, F12, WNT5B, THAP8, UMPS, FOCAD, BCL11A, FBXO5, DTD2, GPR108, PDE6D,
CNTROB, THEM4, KPNA4, HMGN2, ENOPH1, MGAT5B, NACC1, HOXB7, FN1, UROD, FAM174C, PPP4R3B, TXNL4A, C1orf21, ZNF239, FGFRL1, KRT10, HMMR, DPYSL4, KDELR2, ZNF530, TBC1D5, AHNAK, TMEM230, TXNL1,
UHRF1, CDC34, APP, EPS15L1, TTC17, PDS5B, KCNIP3, CTNNAL1, HMGCL, PPM1J, ATP1B1, MAU2, ZNF251, MXRA7, CD81, POLR2H, MRNIP, TUBA1B, CPOX, YPEL3, SLC35E1, EIF1AD, TIMM9, INAFM2, DAB2IP,
HIP1R, FAM168B, HSD17B1, RHBDF1, NIPA1, ZSWIM1, ST6GALNAC6, GSG1, SMG6, TCEAL4, MAPKAP1, DYNC1LI1, SUMO4, GANAB, ARPC5, EIF1, SGF29, ZBED3, UGGT1, ZDHHC24, ARHGEF16, RASL10B, ZNF740, PLBD2, SQSTM1,
TNIP2, ADAMTSL5, PRKAR2A, RC3H2, R3HCC1, TMEM250, CASK, ERGIC3, AMIGO2, FDFT1, PRKD3, MAGEA3, ANP32E, GPX4, BLOC1S2, B4GALNT4, RPL22, SLC30A6, INTS14, GPR75-ASB3, EIF2B2, NCBP2, ALDH6A1, CPSF7, PLEKHG2,
TIAL1, ARFGEF2, SLC20A1, WDR55, FARSA, GXYLT1, BNIP1, MICAL2, NDUFS3, OAF, ABHD6, SLC35E3, QPRT, MOSMO, SLC35B1, COX17, JTB, TCF7L2, HGH1, BCCIP, ATP6V1F, PCYT1A, NOTCH3, ZNF622, SAT2,
TIMP1, STIP1, ANAPC5, HSPA14, SLC33A2, USP48, FIP1L1, NLRX1, LMCD1, AVPI1, EPB41L5, UBAC2, EXOSC8, RMI2, SNRPG, CTIF, PDE2A, RRAS, SMCHD1, YARS2, AGO2, EMC4, ELOB, LRTOMT, MRPS33,
OGG1, YIPF2, UBB, PRPF3, G3BP2, ADPGK, CLUH, DDX46, SSH1, CTNS, TINAGL1, PPA2, COX18, PAWR, PNN, OST4, ZCRB1, C11orf58, CSTF1, SP2, DUSP12, TEDC2, SRRM5, MLST8, GYG1,
HLA-B, TLE3, SMURF2, MON1A, HNRNPH2, SLC38A10, DOCK5, FKRP, OCIAD1, UBE2I, TP53BP2, SKI, PERP, CRLF3, CORT, ZBTB48, CALM2, FANCF, EIF3C, PER1, UBXN2A, NMRK1, HNRNPF, SNIP1, MOXD1,
UGP2, AFDN, CDS2, MDC1, LEPROT, GFOD1, WDR1, COPRS, SUCLG2, MRPS11, GAR1, MASTL, DCAF7, IDH2, TMEM120A, SRSF5, ADORA2B, NFATC2IP, TONSL, CISD3, ARL8B, ST3GAL5, SEL1L, SIRAL2, MRPS25,
CCDC86, LCAT, MFN1, TTPAL, SNAPIN, PHPT1, CNBD2, CLSTN1, GMNN, TMEM167A, SLC29A4, AASDHPPT, FBXO46, BAG3, ZNF768, TLCD5, DCP1B, CLIC1, CACNA1A, COX20, CD99L2, RNF44, ADAM19, PRKCA, SLC27A4,
FAM111A, WDR74, RHNO1, TGFB1I1, TOP2A, FEM1C, PTRHD1, MRPS27, ATG14, SGCB, RPL10A, RORA, VOPP1, ACLY, MGAT5, SESN2, CALM1, AKAP9, FKBP15, LMNB2, CPSF1, SDHAF1, PPP2R5C, MFAP5, CLSTN3,
CBFA2T2, CX3CL1, MAPK1IP1L, DNMT1, ASH2L, RNASEH1, NDUFB3, AP2M1, ARFGAP1, NNMT, PGAP3, RPS3, MED16, NOP53, PPME1, PTTG1IP, YKT6, RDH11, TIPRL, INTS12, KHSRP, POLDIP2, SLC7A8, LFNG, FURIN,
B4GAT1, POLL, COA6, RCL1, POP5, ZNF574, PORCN, ZSCAN25, RGL2, PEX11B, HNRNPA0, CALCOCO1, ACTR5, APOL1, NEFL, DHX40, SYNJ2BP-COX16, RITA1, RPL27A, CHST10, TUSC3, SYS1, TOR1B, MSH2, PRKDC,
PPCS, LYRM2, CEP152, SSH3, NDST1, PPP1R15A, RERE, ALDH7A1, BACE2, CRNKL1, FDX1, CEP170B, BEX2, PDCD2, MIF4GD, TNPO2, PI4K2A, SACS, CRTC1, UBE2B, MN1, PCDHGA1, RHOT2, HSPB8, NELFCD,
CLPTM1, COQ10A, RINT1, NAP1L4, UBN1, MSL1, UBR7, DCAF16, ZFP62, MAGOHB, PIK3R3, NUDT19, SUPT16H, NOA1, TXLNA, PWP2, OGFR, SERF1A, FXR1, KDSR, NME7, DUSP16, NUB1, TBC1D1, PLPP4,
ZNF74, NSMCE3, PPIF, DDHD2, PPM1G, RPA3, WIPI2, EXOSC10, C1orf198, SNAP47, ID1, ZNF654, LUC7L2, AGPAT5, HAT1, TBC1D7, RAB21, UTP11, ESD, BEX4, RRAD, OLFML3, WDR24, ABAT, MOCS3,
WDR27, PSME3, UBC, RPAP1, CACNB1, DHX36, MEX3A, KRIT1, RTL10, CDK1, BCAR1, MBD4, ABI2, UTP4, ICE1, HIRA, CYBRD1, ANKRD39, G3BP1, TRPV4, CARMIL2, RPS17, AP5Z1, ATP6V1H, CDK19,
MBNL1, GPBP1L1, THRA, MORN2, PPP2R2D, TUBGCP4, PSMB4, USP32, NIT2, CABLES2, RHOT1, SLC1A5, RPL7L1, ENKD1, UFSP2, ANKH, METTL26, UBE2G2, AK4, SLC44A2, P3H2, IQCB1, SFR1, C1orf174, HENMT1,
LOC102724023, ERN1, SEC16A, ZSCAN29, DNAJC13, CTC1, CHPF, ACVR1B, TRAPPC10, TMEM107, RABL2B, GEMIN8, RNF25, SELENOH, OXCT1, SREBF2, DDX10, MAN2B1, UTP14A, PDIA4, ADGRE5, MYOM2, PPP1R9B, CSNK2B, PPRC1,
PQBP1, CTDSPL, NOM1, COPB2, TRIM26, DNAJC19, PSMD12, PHF2, CRTC3, CEBPB, CCL3L1, BPHL, RNASEH2A, SUCLA2, ARPIN-AP3S2, MSX1, FKBP3, RPLP2, ARMC10, HOXC11, STMP1, DHX9, UBE2E2, TYMS, TIMP2,
SPATA24, MAGEH1, STX4, PAXX, CMC4, TSHZ3, DIP2B, TUBGCP2, IDH1, RPL3, NTN1, UBAP2L, ADCY7, SIN3A, BET1, FOXC1, ACTR10, ENTR1, SLC46A1, SH3BP5L, PCNX1, ATXN7L3B, ABCD3, SDHAF2, PFAS,
RFX1, TMED2, POLE3, MB21D2, BCL10, MIA3, DIP2A, MAPK1, YWHAB, NCAM1, ATP5MC3, PDCD10, ACSF2, ASPM, C5orf15, PKP2, KHDRBS3, SRSF2, BIRC5, HNRNPDL, UBE2D4, LSM4, PHLDB2, SMN2, MMP9,
NCOA4, NCAPG2, SACK1G, MYORG, WASF2, PSMC5, COPS9, ACYP1, SLC9A8, GLE1, AIF1L, ZNF587, SLC12A5, BAK1, SF3B1, PSMB7, NUDT13, MACF1, EPHB6, TMEM183A, TUBA1C, MAGEA12, HDHD2, UNC119, ZNF281,
GPSM1, NUTF2, YBEY, NUCKS1, IGBP1, RMDN1, MFSD12, SYNC, BRMS1L, PRKCI, MATR3, CHD3, HTD2, GDI1, POLR3C, MPLKIP, KTN1, SGSH, ZNF34, CERS6, LRRC58, ZNF496, COL18A1, RNF11, MPC1,
NKAPD1, SMARCD3, FANCD2, ADH5, ACAD8, RPS20, MRM1, IQCC, GART, INO80C, ANO6, IP6K2, ADO, DGUOK, PRR14L, CUTC, MIGA2, ERH, FKBP9, RELB, ATG16L2, EMC2, COPE, INPP5J, BCL7A,
ASTN2, OPLAH, RAB8B, PSMB5, USP34, ARL6IP1, TLR4, MRPL55, ARF3, TAF8, TPI1, RAD23B, ZDHHC3, PDGFRB, ATF3, UBA52, NOG, PPP6R3, ATG5, POLR3K, CDC42SE1, GTF2E1, PPP2R5B, MYCBP2, DHRS7B,
ATP5F1C, S100A10, SEPTIN7, SELENOM, SNRPC, GOLGA4, HUNK, EXOC5, MRPL13, MAP3K9, CCT8, RUFY1, ITM2B, BLOC1S5, POLR1B, HDAC8, SRSF3, EXOSC9, MRPL48, SLC35G1, BOK, ACHE, PSRC1, PEX10, RNF167,
N4BP1, SEC22A, JKAMP, PMPCB, KIF20A, ANOS1, FBXO28, SLC75A1, STX8, SMARCAD1, CCAR1, ANKRD27, EEF1AKMT4, EHBP1, FIGN, NCBP2AS2, ATP6V1D, CRLS1, SLC26A6, SNRPE, PEX3, ATRIP, RAB5A, PLEKHG3, QTRT2,
NPHP4, HERC4, BSG, DCAF12, RNASET2, PRIM2, KCNH2, OTUD3, ATP5MGL, ANKS6, KDM3B, RBM3, PPP4R2, NDUFA2, STK11, ZC3H7A, EEF1G, OCRL, MMD, NUP153, LRP12, RNF150, FOLR2, ZNF747, GTSF1,
RHOC, HOXB13, ENTPD5, POLR2J2, CORO7-PAM16, RAD51C, RNF8, EVI5L, ATXN7L2, RTKN, HAUS5, ATL2, ZNF76, C1QTNF12, EGFL7, NCAPG, ADGRA2, FMNL3, CHD4, NLRP4, ERLIN2, COXFA4, KCTD13, PXDN, ARL5A,
CSTF2, RAPGEF2, OBSCN, ISOC2, HINT3, DAD1, B3GALT6, KIAA1217, SPACA9, RCCD1, WBP2, PRKD1, TRIM3, QKI, THOC5, MRPL42, SFXN3, RBM17, IQGAP1, LAMC3, TSC22D1, ARF1, GPC2, MCAM, DRC11,
EMD, ARHGAP5, C12orf57, FIZ1, MCUB, PITPNB, C1orf52, SHISA9, SLC19A1, TM9SF4, GTF3C2, HLA-C, BTRC, EGFL8, NDUFB11, PGM2, RBM15B, SRI, SRR, NDC80, FANCC, TCP1, BRSK1, IFNAR2, TSC1,
TUSC1, KPNA2, OAZ1, CEP76, XPO4, ENDOV, KCNN4, AP4M1, FNDC10, NXPH4, C1orf56, CCDC47, CCND2, EPB41, DBNL, SARNP, DNAJA1, BTBD3, PSMA2, CREB5, DDX42, FAM120A, DR1, PDCD6IP, NARS2,
TPCN2, ARHGEF25, RAVER1, STAM2, ACKR3, SMARCB1, EEF2KMT, PRRC2A, SMIM13, LARP4, DNAJC2, LYN, ZNF652, RHOBTB2, AGO3, NDUFAF4, DUSP22, ERG28, ALG2, CSNK1E, ZNF213, AKR7A2, RASGRF1, EMG1, SPATA2,
ARPC1A, CAMK4, HILPDA, TXNDC12, SPANXB1, NACA, WDR59, ALG12, SPATA2L, THUMPD1, DCAF1, MTSS2, HNRNPAB, TNFAIP2, RAN, TEX264, UBE3B, THRAP3, SRPRB, SIAH2, NID1, STK4, DCD, TYW1, HELZ2,
SLC38A1, DNASE1L1, ARAP3, GLTP, GALE, ATF7IP, ZDHHC11B, ITPR3, FAM20B, CUEDC2, MRPL15, GTF3C5, NPAS2, CLIP3, VCP, PAICS, PMP22, GTF3C3, MBLAC1, TAF9, PARP12, EIF4G2, NPHP1, RECQL5, NDFIP1,
LIME1, TANK, CENPO, CCT4, FANCA, PLAU, MTMR10

Gene list: OB-06-WW76_0.1uM
Dose=0.1uM, Roxatidine acetate, HRH2 antagonist targeting HRH2 (Novartis, 5105)
Link: https://pubchem.ncbi.nlm.nih.gov/compound/5105
